# O-Toluidinehcl

Organism: Homo sapiens
Source: Enrichr library LINCS L1000 Chem Pert Consensus Sigs
Set type: genes differentially expressed after treatment with a drug or compound
Resource: https://maayanlab.cloud/sigcom-lincs/#/Download

Up-regulated or higher (247):
AAMDC, ABHD4, ADAM28, ADGRG2, ADM, AGBL5, AGL, AHSG, AIDA, AK4, AKR1C3, ALDH5A1, ALDOC, ALOX5, AOC1, APOA1, APOA2, AREG, ARHGEF6, ARTN, ASH2L, ASPN, ATF3, BEX4, BHMT2,
BLNK, BMP7, BTG3, C1RL, CA2, CALB1, CAMK2N1, CASP7, CCN3, CCNB2, CD55, CDA, CDH1, CDK14, CEACAM6, CENPU, CFB, CFLAR, CHPT1, CHST11, CKB, CLC, CLIC5, CLIP4, CLNS1A,
CNIH4, COA4, COBLL1, COCH, COX7A2L, CPA3, CTSE, CX3CR1, CYFIP2, CYP1B1, CYP26A1, CYP4B1, DCAF6, DDHD2, DEFB1, DHFR, DHRS1, DLX2, DNTT, EFHD1, EIF1, EIF1AY, EIF4EBP2, ENAH, ENPEP,
EPCAM, ESRP1, F2RL1, FAIM, FAM117A, FCER1A, FGFR3, FIP1L1, FNTA, FOLR1, FOXF2, FOXG1, FTH1, FZD5, GAB2, GADD45A, GALNT12, GALNT14, GALNT3, GALNT6, GAMT, GCH1, GDPD5, GLO1, GNA15,
GOLGA7, GPR88, GRB14, GSTO1, GSTT1, GULP1, HAMP, HMGN4, HOXB2, HOXB6, HP, HPGD, HPRT1, HSPA2, IGFBP2, IGLL1, IKBKB, IRS2, ITGA1, ITGA4, ITM2C, ITPK1, ITPRID2, KCNS3, KCTD3,
KDM5D, KLK6, L1TD1, LAMB3, LEFTY1, LIN28A, LTBP1, MAF, MAL, MALT1, MAP4K5, MBOAT2, METTL5, MFAP5, MMP10, MN1, MPO, MRPL57, MRPS30, MS4A3, MTHFD1, MUC2, MUC4, MYH10, NACC2,
NFE2, NID1, NOX4, NPDC1, NUCB2, NVL, OARD1, ORC1, OSBPL3, PAK1, PDE9A, PDGFC, PIEZO2, PIK3C2B, PKP4, PLAAT4, PLEKHB1, POMP, PPP2R5E, PRDX2, PRRG4, PRUNE2, PTHLH, PTPN13, QPCT,
RAB13, RAP1A, RAPGEF5, RARRES2, RBBP8, RBM34, RDH11, RETREG1, RHCG, RIPK4, RSRP1, RUNX1, SAP18, SC5D, SCGB1A1, SCGB2A1, SCNN1A, SERPINA1, SERPINB1, SFTPB, SIRAL2, SLC12A1, SLC2A1, SLC2A3, SLC35F2,
SLC38A4, SLC3A1, SLC6A8, SLC7A8, SORL1, SPINK2, SPINK4, SPINT2, SPON1, SPRR1B, SRD5A1, SRI, SSBP2, SULT1C2, SYNPO, TAL1, TBPL1, TCF12, TCF7L2, TCIM, TENT4A, TFAP2A, TFR2, THBS2, THEMIS2,
TIMM22, TLE5, TMEM50A, TP53I3, TPD52, TPD52L2, TRAF5, TSPAN8, TUBB2B, UBE2L3, VDAC3, VEGFA, WASF1, WNK1, WT1, YPEL5, ZMYM2, ZMYM5, ZNF217, ZNF395, ZNF544, ZW10

Down-regulated or lower (246):
CIAO2B, RPS6KA5, MT1H, WNT4, CHSY1, NT5DC2, ERBB2, PSMB8, TBC1D15, CIAPIN1, IFITM3, CD93, FABP7, SLC26A2, COL6A2, IFITM1, SFRP1, PTN, MCUR1, PIP, CSTA, WWTR1, ICAM2, TBC1D30, IGFBP3,
A2M, NFIB, PAMR1, PLOD2, ARHGDIB, RNH1, PDLIM3, S100A11, MFNG, ALDH3A1, TMEM208, APOD, SLC4A4, CALML5, KIF20A, SNAP25, BOP1, MT1F, USP13, DUSP2, KIF14, NBEA, PRC1, MTUS1, IL1R1,
NR2F2, STC1, RNASE1, EGR3, IDH2, KYNU, ARPC1B, CD83, HCLS1, FZD6, CCN2, DPYSL3, TGFBI, CSGALNACT1, CAV1, MYT1L, CEP350, MAOA, ELOVL2, SYT1, CFD, GRN, TSPO, TOMM34, CPM,
NEFH, RASIP1, RAMP3, STMN2, MEIS1, COL6A3, RTN1, TSPAN4, VPS28, EFR3A, INA, CCN1, FNDC3B, PARVB, NRCAM, ISG15, G3BP1, FAM171A1, PDLIM1, MT1X, TSPYL5, DLC1, IRF8, PLIN1, TMSB15A,
RIMS2, CSRP1, SASH1, CCR7, EFNB2, IFI27, HMGCS2, RELN, CTSC, EFHD2, MT1E, NCALD, COL1A2, GOLT1B, TXNDC15, NCAM1, CEP55, DBI, HK1, SRGN, SPAG4, TUFM, DDX10, GNG11, DPT,
RBP4, KRT7, PLXNA2, LMNA, BASP1, FN1, TENT5A, THBS1, WFDC1, TPPP3, IFITM2, NFATC3, SYNM, ADAMTS5, IGSF3, OGFOD3, NFKBIE, PLA2G2A, C1QA, CHST1, CCL5, COL3A1, CD14, NSG2, TMEM243,
GJA1, PDIA5, LGALS1, RARRES1, IL13RA1, CHGB, OLFM1, MYCN, COL15A1, PKIA, PDGFRL, P4HTM, TMED3, DLK1, CRIP2, RRP12, LYPLA1, TRPM4, CXCL5, APOBEC3B, CD163, FBLN1, FXYD5, ANXA5, ARHGAP32,
RAB21, DIO2, ITGA10, SDC2, CXCL12, FABP4, MT1M, PEX11A, MT1HL1, HOXC6, AKAP12, BICC1, DHRS2, NES, CIB1, SPATS2L, LRRN3, SERPINA3, HSPA9, MIA2, CD320, ELK3, MGP, IGFBP4, C1S,
COL1A1, KCNJ16, RGS4, RTN2, GABRP, GSTM3, GABRA1, KRT17, COL9A3, AUTS2, MAB21L2, SORBS2, NR2F1, PMP22, DOCK10, FASN, TMEM123, LAMP5, SRPX, MT1G, DUOX1, HOPX, TAGLN, ENPP2, NELL2,
BSCL2, KRT5, TP63, PAK3, PLXNB2, PLD3, PTCH1, SLC38A1, FUCA1, DAPK1, YWHAB, GTSE1, SPARCL1, CRELD2, MKNK1, VWF, POLR2L, PACSIN2, SLC1A3, MARCKS, CXCL9
